ADAP2
Homo sapiens, Harmonizome dataset LINCS L1000 CMAP CRISPR Knockout Consensus Signatures

ArfGAP with dual PH domains 2.  (NCBI Entrez Gene Database, 55803)

Link: https://ncbi.nlm.nih.gov/gene/55803
Set type: gene perturbation
Association: gene-gene associations by differential expression of gene A following perturbation of gene B
Measurement: gene expression by L1000 assay

Increased expression (250):
PEG10, HSPB1, LCN2, HSPA1A, POU2AF1, AMDHD2, CYP1B1, TFPI2, MMP7, CTSD, GPNMB, GNAS, THBS2, PTK2B, TM4SF1, SERPINB2, ASPN, JCHAIN, PLAAT3, KRT14, CDKN1A, PCP4, ECM1, CRYAB, RRAGD,
VTCN1, GADD45A, IFI27, AEBP1, CCN2, RFTN1, HTRA1, PLK2, SFRP4, UBE2L6, FGG, MZB1, H2BC5, REG1A, IPO13, SGCE, CEL, ISG20, MT1X, MX1, ASS1, RNF167, NOTCH1, CFB, ARMCX1,
MICAL1, TGFA, CLEC2B, STK10, CLTB, SLPI, SCPEP1, NT5E, TRAPPC6A, IFI16, HDAC9, GPX3, UCHL1, IFI6, TIPARP, GEM, HSPH1, AMIGO2, IFIT1, KLK11, CD79A, DMTF1, KLK10, CHAC1, INPP4B,
CCL20, SPINK1, RPS27L, FST, CRISP3, JAG1, ALB, SRPX, MINK1, CRABP1, ZNF706, IRS1, GABRP, IFI44, H1-2, PLAAT1, ISG15, HERC6, HSPA6, H2BC12, SNAI2, MX2, KLK5, AKR1B10, GNG11,
PLXND1, IFFO1, NCF1C, AKAP12, CDV3, COL14A1, ADH1B, LGALS3BP, PKD1P1, ARL4C, GOLGA8A, SLC6A14, COL9A2, TAX1BP3, IFRD1, CTSA, COMP, CD37, TP53I3, SHB, CLCN7, IFIH1, ITSN2, PLS3, GOLGA8H,
SCN3A, PARP12, PLEKHM1, H2AC6, FGB, TGFB1, ANXA1, KRT7, SAMD9, ATP6V0E1, SLC38A1, RGS4, CTSK, UPP1, TCL1A, SP100, THBS4, IGFBP6, BAMBI, IRF7, GDPD3, INHBA, RALA, STK26, BAX,
MT1H, USP3, LY96, PDZK1IP1, GLS, SYNE3, GBA1LP, CRABP2, IFI44L, SMAD7, GALNT1, PSMF1, SERPINA5, STAT1, FOLR1, ATP5F1E, AMOTL2, SQSTM1, COL16A1, PIK3CD, POLR2D, CYBA, MICB, LPIN1, CAPN3,
PLXNC1, DPYSL2, PDLIM2, HMOX1, SMURF2, MAD1L1, C2, CYP24A1, SUGCT, MYO5A, KRT15, CD79B, AKR1B1, G0S2, CHFR, MEF2C, SEM1, HERC5, SH3TC1, MGP, CAV1, N4BP1, VGLL4, GNPTAB, CUL3,
ID3, ERCC5, ORM1, CD70, PDZRN3, LRRC8D, DCT, DEF8, ANGPTL4, LAMB1, YBX1, TCIRG1, KANK1, E2F2, PRKCI, TGM1, CAMP, SLC7A5, TPP2, EIF4E2, COL10A1, PLOD2, MFGE8, QPCT, FNDC3B,
DPEP1, TIMP2, MT1HL1, PDGFRL, GRK2, IGLL1, TSPO, MMP11, CCNA2, SWAP70, TNFRSF17, OSBPL9, HMGA1, ZGPAT, MIR22HG, RAP2A, OGN, TCF7L1, UCP2, CD27, MFAP5, MDK, INAVA, HTR2B, ADRM1

Decreased expression (249):
CA2, PRDX2, MAP7, DNAJA3, HBB, FGFR3, SLC22A4, ENPP2, IMPA2, NTS, CHN1, SELENOP, RNASE1, LPAR1, CARMIL1, CLU, SLC27A2, SORD, XPO7, CYP2B6, PTPRN2, CCR7, GPR37, TGFBR3, ANOS1,
AQP4, HSD11B1, TAL1, PBX1, EPHB2, SIRT3, LRRN3, NEFH, PBK, AQP1, SLC4A4, REEP1, ADAM28, MMP12, EGLN3, SRSF1, SLC25A37, MOCOS, EXOC5, ALDH1A2, AQP3, ADO, SELL, POLE2, FOXF1,
MEX3D, BIRC5, COL4A5, CLC, SUB1, LANCL1, EPHX2, RBBP4, SPARCL1, HOXB2, SLC22A5, GLCE, TBL1XR1, PSAT1, C8orf33, LGALS13, SELENOW, PTCH1, ECI2, DHRS11, TOX3, CPS1, CDC42, CPOX, OLFM1,
HOXB6, RNASE6, MCM5, UQCRC2, SLC26A2, LIG1, DCTN4, SRP72, GALNT12, RNASEH2A, CDCA4, RPS4Y1, SRC, APLNR, ADCY3, SRGN, AHI1, LMAN1, RAPGEF5, HMGCS2, KIF20A, CHN2, NELL2, EML4, HMBS,
B3GNT1, SDC2, DLGAP5, ETS2, PDE4B, XK, SEPTIN8, ZNF395, HACD3, HSDL2, CEACAM5, HOXB5, LYZ, HOXB7, RPS6KA1, APLP2, CTSS, SLC7A11, LRIG1, HLA-DRA, RACGAP1, NUDT21, CKS1B, GPA33, KCNJ2,
CYC1, TFF3, FCER1A, PDE4D, EXPH5, TMSB15A, GPM6A, COL3A1, SELENBP1, RHOA, LMNB1, TFDP1, ARID4A, DIXDC1, NCAPD3, MTHFD1, ADI1, ALDOC, MRTFB, LIMA1, WFDC1, MANSC1, ATG5, DAZAP2, NUCKS1,
ASF1B, SERPINB3, S1PR1, GCK, ACTB, PLPP3, CPA3, EZR, RPRD1A, ZNF586, BTNL8, NTRK2, COPS4, PIK3C2B, NME4, WNT5A, ASH2L, SEPTIN10, TMEM204, ASAP1, CHKB, BMPR1A, SNRNP25, PEX7, CSTPP1,
SERPINI1, GPR183, NR3C2, RBMX, SET, CLDND1, NQO2, TACC1, HAT1, MTARC2, DHRS3, GSTT1, ERLIN2, F13A1, PLA2G2A, SHTN1, TSC22D1, CNTNAP2, MAP2K6, TNKS, IL7R, BCL11B, CGA, FA2H, ACSM3,
NLGN4X, TMEM100, STMN2, LAGE3, GPR171, CBX1, RHOH, NDFIP1, RHOBTB3, KBTBD11, GDE1, GATA2, ABCG2, CH25H, PTPRD, SERPINB6, TDP1, RUVBL2, SCGB1A1, MFHAS1, PRPF19, MAP3K5, GOLPH3L, CD53, LY75,
CD164, FAM107A, PRKCB, CD99, MNDA, SLC6A8, PRKDC, TSPYL1, SERPINB9, ADH1C, PYROXD1, LYVE1, HNMT, GIMAP4, SMARCA1, SLC44A4, ACYP1, TSPAN13, H2AC25, PIP, CSTF2T, DDX11, CNOT8, FCGBP
